Organism: Homo sapiens
Source: Harmonizome dataset Carcinogenome Chemical Perturbation Carcinogenicity Signatures
Set type: small molecule perturbation
Association: gene-small molecule perturbation associations by differential expression of gene following small molecule perturbation
Measurement: gene expression by L1000 assay

Increased expression (1000):
TBC1D31, DNMT3A, ZNF586, PLA2G4A, CIAO3, PPOX, TERT, ITFG1, TNFRSF11A, GRB7, IFNAR1, PTK2B, PIK3CA, VAC14, ZNF682, SPRED2, BUB1B, TENT4A, EGF, BMP4, MOCS1, SORCS3, ICAM5, ACVR2B, WNT3,
ENTREP2, RAI14, EPN2, FGFR4, PLA2G2F, MYL9, ACVRL1, TIMP2, SLC27A3, TP73, SUPV3L1, RAB43, DUSP21, DIPK1A, ST8SIA2, PLEKHG6, UBQLN2, CLEC5A, XDH, ZFPM2, BFSP1, FCGBP, MAGI2, LRRK1, SPSB1,
NEUROG2, B3GALT1, CPSF7, PPP1R13B, ICAM1, GSDMB, PALMD, DPP4, JCAD, MOB3B, SOCS2, SYNPO, APOBR, TAB1, UGT1A8, TRIM2, SH3BP5, EMX1, NTN1, PTPRF, TDRD12, TRIM46, DOT1L, ANGPTL2, CIRSR,
TAS2R3, TRPC6, SSBP3, H2BC17, OR10J1, TESK1, PRKCE, PMM2, KCNH6, HABP2, NOX4, TRAPPC6A, ZNF440, PTPRU, PRKG1, LRIT1, TREML2, CD207, ZNF250, GPRC5D, SLC28A3, LRFN3, OR2C1, LOC102725023, PDE6H,
TEF, MAGEC3, LRIG2, ARL4C, LAP3, SEMA5A, DCSTAMP, PPIL6, SCN2A, PDE12, IFNA8, FSHR, AANAT, CAPN9, FOS, CLCNKB, ZFP2, TREM2, GPR12, ZNF549, STON1, FGF22, FZD1, GABRA4, RNF128,
CPSF4, MLNR, CELSR2, LPAR3, ARID5B, FGFR2, MCHR1, HSF1, ABCF1, ACTL6B, SCGB2A2, IGSF3, CAMKV, ADAM11, FBP1, ANGPT2, ADGRL4, GNAT1, CX3CL1, WNT1, CTNND1, TAF6L, GAGE1, TRANK1, POU6F2,
NECAB2, CSF1, H2BC21, PRSS50, OR2W1, PITPNM3, ZNF232, KMT2D, THRB, ZNF34, AJAP1, NPVF, SWAP70, LINC02854, MYBBP1A, SAMD4B, INTS1, HTR3B, ESM1, GABRG3, PDE6A, NTRK1, LRRC3, CDIP1, SEMA3E,
IQSEC2, NPBWR2, GRIK4, GPR173, NACAD, MGAM2, ZNF235, SOX2, AP3B2, MYO1D, CYSLTR1, USP53, THPO, ADGRG1, PDGFRB, MS4A12, KIF13A, SCGB1D2, ZNF225, PPP1R14D, ATP6V1B1, BRSK2, ARHGEF9, PELI1, SARM1,
TACR3, GSC2, MAST2, SHB, ZBTB7C, CAMK1D, SCN3A, CYP26A1, HOXA3, POU2F3, TLN2, CBFA2T3, LAMB4, MAPK12, ZNF154, NOX3, RASAL1, ADTRP, MMP27, SSTR2, SMIM40, WDR91, PCDHGA11, GNG13, SIX6,
RASL10A, GDI1, SPIN2A, ZNF407, ADAMTS12, CADM1, NFATC4, RBM41, BPY2B, TAF4B, MTNR1A, MAGIX, PRODH, KCNB2, USH2A, TLN1, ZNF550, BPHL, PLEKHM1, PDE6C, LGALS9C, OMP, SOX18, KCNK13, CA7,
IMPG1, CLCA4, NHERF2, ZNF343, LATS1, TSPAN12, FABP6, NTNG2, MMRN2, GHSR, KATNIP, AIFM2, GRM5, FBXL6, TNFRSF11B, GPLD1, OR2J3, OPN1MW3, TTC22, CDHR1, TRIM45, RAI2, HCRTR1, H4C7, P2RY4,
GABRQ, RTN2, OR10H2, KLK15, RCVRN, CACNA1E, DAGLA, ZNF674, BMP10, ZNG1A, MLLT1, COL8A2, APOL5, ADAMTSL4, IPO13, GEMIN8, GJA5, BTNL2, OTOR, POU3F3, EDN1, RHBDL1, POU4F3, KIF24, OR3A1,
CFAP68, PACS1, GCM2, E4F1, SLC15A3, WNT7B, SCRT1, RGCC, PPARGC1B, MICAL3, ANO2, FOXE3, TREH, ACOXL, LPA, PCDHGA1, MUC2, IMPG2, THOC6, ZNF304, RNF44, DGKI, CCKAR, CD40, KIAA0408,
FGF18, GUCA2B, SNED1, FLT1, COLQ, EPHB1, RASSF8, TRIM3, DGCR2, PLA2R1, SYP, STARD5, LNPEP, ADAMTS20, KCNJ1, PTTG2, ATOH1, UVRAG, CASS4, DGKA, SPON2, SH2D3C, EXT1, KCNA1, GNGT1,
ZNF80, GNRH1, POLM, SUSD5, PRICKLE3, KCNK5, GDAP1, CLDN14, DNAJC17, ZNF471, DENND2A, SLC9A2, RPGRIP1L, SCN8A, INSRR, PSORS1C1, GDF3, RHAG, ST8SIA3, GPR176, BRINP1, P3H2, EPHA7, ZNF74, RALYL,
SLC7A4, IFT140, DEPP1, FOXB1, ZNF257, FAM135A, TLX2, LALBA, CLDN17, IFNW1, LRRC19, EFNA2, CACNA1C, FUT1, SNX13, B3GALT5, OCM2, TAS2R7, MEIS2, UBE2L6, KLF8, OR2F1, ERN1, FOXD3, PHKG2,
RGL4, ZNF623, TAF1C, TBR1, ROGDI, GRM7, AMELX, TEX15, HOXB8, SOX14, TBX5, MTSS2, GLRA3, IL12RB1, FTCD, EGLN3, KDR, KIT, PLPPR1, SERPINA6, PLCL1, GTPBP10, TRHDE, ZG16, PSG3,
UMOD, CNNM2, KCNH1, NXPH4, JPH3, TULP1, CPE, BTG4, CA4, PLEKHA6, KLF15, GALNT8, PSG5, BTC, EXOC6B, CRYBA4, NEUROG3, IFNA5, CA10, SOX13, FEZF2, GNGT2, RNASE12, GCGR, FRMPD4,
EMP2, SRY, SLC12A1, BCAM, KRT32, GFI1B, FILIP1L, GPR50, SIRPA, GJD3, PBOV1, ZNF81, TEX12, RAPGEF1, SSX1, NPAP1, LRRTM4, EPB41L4A, ITGA1, ANKRD44, KIRREL1, AFDN, RECK, PLEKHH3, B3GALT2,
RCBTB2, SMNDC1, RPA4, BRME1, KIF26B, MC4R, STMN3, CCR3, GUCY2F, SPMAP2, IL36A, PACC1, CDON, ADM2, SLC25A30, AMH, ZNF391, HSPB3, FGF5, KCTD15, DRD3, TMEM8B, ATP8B3, NHERF4, WASHC5,
OR11A1, ID4, CAPN11, HHLA1, PTPRN, CELSR1, HCN4, VARS1, RFX3, CDKL5, TMEM143, TLL1, XCR1, PDE5A, KCNIP1, HROB, TEP1, OR2J2, CSPP1, NOVA2, ZNF749, OR2B6, NRDE2, HSD11B2, AGBL3,
KCNV2, DENND4A, DENND1B, GRIK3, CRYGA, NAGLU, ADCY10, PCDHA9, GHRHR, STX4, THBS3, FRY, FRMPD1, TRHR, RXFP3, KIAA0930, SLC9A3, ZNF780B, NPHP1, GJA3, SPINT1, SPTBN5, TANC2, HEYL, DTX3,
NHLH2, GAGE8, ZEB1, ZNF93, AMMECR1, CHRNB4, ACKR3, G6PC1, RTL8A, CTSO, CCL1, PGRMC2, ERBB4, OR1A2, WNT2B, ALAS1, CRTAC1, KRTAP9-9, MMP15, SCPEP1, FGF21, CEBPD, SIX3, VHL, PALM,
SEZ6L, LIN28A, SCG3, GJB5, KIR3DL1, RHD, ARHGAP28, SLC1A7, INPP5K, AVPR1A, KRTAP1-3, CHD6, FCHO1, CCDC177, LGALS12, MSH4, VAV2, GUSB, FMO1, RFPL1, MEST, ZNF362, ST3GAL5, NEU3, MMP1,
TBCEL, DNAH2, CALCR, CD101, MMAB, OVOL1, WDR19, ELOA2, ZNF423, TAC3, EPHA3, BLNK, PLXDC1, ZNF287, FRMD1, POU1F1, ABCD1, QPCTL, PTPN7, ALX4, ASGR2, RPS6KA6, SEMA3D, WNT6, RRH,
RASA2, IFT74, ZNF500, PRODH2, VEGFA, ETV3, B3GALT4, KL, IFT54, TP53AIP1, CABP5, S1PR5, FGF16, DLX4, SOX21, CHRM5, GNAT2, SLCO3A1, ETV2, SCIN, NOTCH1, POU2F1, IGFBP5, ZNF214, KALRN,
ATP11B, ZNF221, TMEM223, TEK, PIGR, PCK1, GRIA4, TAS2R9, SLC2A4, TAF5, NHLH1, GNL1, KREMEN2, EFNB3, ZNF234, ARPIN-AP3S2, FGF23, AFAP1, KRT12, SRI, ZC3H3, LRRN2, ZNF589, PPP1R37, DOCK4,
TAPT1, EGFL6, PODNL1, OR1E1, DCAF15, GNRHR, MSR1, FFAR3, P2RX6, BMP15, NOX1, PRDM9, CNTNAP3B, TIGD6, SLC2A11, DKK3, TRPC7, MS4A2, SLC34A1, NR5A1, TMEM94, BCO1, KLHL9, TXNL4B, ALDOB,
ACSM2A, CDH9, ASCL2, GNRH2, RGS17, PHAF1, EMILIN2, ZBTB33, TBXA2R, OR3A2, ALX3, MC3R, CDC42EP1, INSM1, DHX16, CCL15, WRNIP1, CTSD, SMARCD1, TBX1, PLPPR4, FAABTP, MC5R, BMP8A, PCDHGC3,
NID1, MMP3, TRABD, PF4V1, SULF1, ARMCX4, TRPC5, RPUSD2, GUCY1A2, SPICE1, DTX2, SLC6A9, AKAP9, CDX4, CSHL1, ATXN3L, BACH2, C5AR2, CRYBG1, GJA8, TRPM8, SLC4A2, NAV2, GPR85, DRD1,
RHCE, PRDM12, FUT6, PPARA, CABP1, SPO11, HBZ, SPI1, GPR68, PKLR, SNAPC4, ZNF771, NR2E3, LHX3, ACTG2, CTAG2, ZNF132, FSCN2, PARM1, NTF3, FCRLB, SRSF4, NKX6-1, SYT5, CACNA1F,
PRLH, PDE4A, KCNQ2, GCG, EN1, CNOT3, MMP13, CABP2, MACO1, BNC1, TNP2, CD2AP, NFKBIL1, ANP32D, GRIN2B, BCL11A, TP53I11, DHX8, ZNF208, GBX2, CCDC144A, SHOX2, COL19A1, INA, PCDHB6,
KCNB1, PITX3, LAMA4, DUSP8, CHST4, HSD17B6, OR2F2, ZNF395, CAMSAP2, FSD1, MUC1, CERK, DFFA, CD200R1, HAO2, RAVER2, PREX2, ZNF37A, ZNF671, OR2H1, NMUR1, NMBR, NUAK1, B3GNT3, HIC1,
MTMR7, RUNX1T1, PRKN, ZNF668, PPFIBP2, ZNF273, WSCD1, HOXB1, GRIN2A, IFT70A, TNFSF18, ARHGEF4, CCL2, KRTAP2-3, MAPK7, MAU2, AIPL1, BMP3, PSME3IP1, MAP4K2, DENND2B, CNGB1, SLC26A1, PAX4, PRMT8,
CHD1L, MYH15, HYOU1, PCDHB8, GPR32, SEMG1, IL36R, PAPOLB, BEAN1, CFAP43, EPAS1, WLS, ATN1, MEF2C, SP4, PRPF6, OR1D2, TLX3, CCRL2, GPR21, AVPR2, ITIH1, KRT35, CC2D1A, ANKRD40CL,
ABCA4, LBX1, VIPR1, ADRA1B, EYA3, GUCA2A, FAAP20, CCDC40, CEP41, ACTL8, MAP3K10, ERV3-1-ZNF117, LINC02210-CRHR1, TGFB3, GJA9, DOCK3, FSHB, MTAP, SLC5A3, BEST2, ADGRB2, OR2B2, GNA15, RAPGEF5, ITGA4,
UNC45A, TBL1Y, VENTX, ADRB1, TAS2R13, GHRH, L1TD1, SCAI, LOC100996750, MAPK8, TCL1B, MUC3B, NEUROD2, VGLL1, TMEM259, GDPD3, ZBTB3, ARHGEF15, ADGB, DNAI4, ZNF442, UGT2B17, ERAP1, TFDP3, CCDC33,
ATXN10, NRP2, RAD21L1, TIE1, ZNF345, RRP9, ADAM9, EDA, GLRA1, MEF2B, DAO, HOXD12, EDN2, FETUB, UTF1, AOC3, GRIA1, CCDC198, PSG2, PDE9A, ROBO1, PLXNB3, MMP24, IL9, LYN,
NCS1, CALM3, CNNM1, UGT2A1, CNGA1, CPLX3, IL37, FOXH1, FCHSD2, CACTIN, PTPRB, TLE4, GUCY2D, SHISAL1, ZNF585B, APOL3, GYPE, CSPG4, THAP9, MYEF2, ZFP36L2, CLXN, PAGE1, OR7A10, NFKBIE,
ADCYAP1R1, H1-5, OLFML1, LHX2, GNAT3, C5, KANSL1L, IFNA1, HNF4G, IFNA16, SLC4A5, GABRR1, LOC102724560, SLC12A9, FAM246A, CCR9, F2RL2, CEBPE, NTN3, LGALS13, GRIN2D, CYP4B1, TLL2, LOC124900193, AGPAT4

Decreased expression (415):
UQCR10 TIMM9 DCK POLR2K NLRP2B ANXA7 SDHB RGS2 UBE3C INPP1 MRPS16 CDK7 ILK EZH2 DHRS7 DNAJC15 TMCO1 NPC2 RPIA GRWD1 ATP6V0B PCBD1 NCK2 RDH11 OXA1L
TXNDC9 CMC2 ICAM3 ZNHIT3 ORMDL2 CST3 ACOT9 PPIC SNX24 MCUR1 GTF2A2 PRPF18 CHPT1 PSME1 KCNK1 NDUFB1 STAMBP NEDD8 TM9SF3 RPP30 PCDHB16 LDHD PRDX1 TM9SF2 TCEAL4
GGNBP2 MGST2 HSPA1A SNX6 FHL2 SLIRP SEC61B UQCRQ HDAC2 PSMG1 MNAT1 RPP38 ALG5 CNPY2 S100A11 ADI1 RNASE7 RTRAF SKP1 PSMD10 CD320 COMMD10 ATP5MJ S100A4 TBP
ITGAE RAB5IF BAG2 KIN PRKAG1 ADO ASCC3 MAGED1 TMED3 INPP4B RABAC1 POLE2 SEC61A1 NDUFA3 METTL18 JPT1 TMEM147 COX17 EXOSC8 CDC123 GLOD4 PUF60 YTHDF2 MICU2 PSMA3
BCL7B POLR2B RPS27L SLC41A3 MRPS7 DYNLL1 HACD1 SELL AFG3L2 KHDC4 SACS SRPRB IDI1 JTB NIT2 MRPL17 GALE COX6B1 TRAPPC2L RPL36 BASP1 GCSH SRRD SBNO1 NSA2
GRAMD1B CD81 PSMD8 CDC42SE1 SUV39H1 IARS2 YIF1A CD151 TRIAP1 TSPYL1 CDC20 ARMCX6 CH25H COX7A2 PPP1CA SELENOF POLR2G CCNB2 SIAH2 IBTK NME4 PRAF2 LYPLA1 BACE2 KRT14
NPR2 FKBP3 MED4 PPP2R3C FZD7 SLC25A46 UBE2V2 PPP1R8 GPN3 OXSM ZNF226 MTMR6 SCYL3 ATP6V0E1 GSTP1 LYRM2 COQ3 UFM1 AXIN1 ARFIP2 FKBP14 CDK4 PRDX4 FAM216A KDSR
QDPR MRPL33 PTER PPID ACTR10 HOXA5 NPY THAP11 ATP5F1E GTF2H5 SESN1 POP5 TRAPPC4 CCNA2 LTBR RPL36AL TRAPPC3 SNAPC1 MRPS33 SLC35F2 XPNPEP1 SIX1 TMEM126B UBE2NL CDKN3
ASAH1 ARF4 DSG2 B4GAT1 GOLT1B NRBF2 POMP GRSF1 THYN1 GGH KRT10 HSPA14 TMEM258 ARPC5 ADGRE1 MYC MRPL42 PGRMC1 BST2 SEMA4D EDF1 CDK2AP1 MRPL19 TMEM208 FABP5
EBNA1BP2 NDUFB3 ERH PPP2R2A MYL12B ENOPH1 PEBP1 MUL1 OGFRL1 UTP11 UQCC1 TMED1 ODAM VPS4B FASTKD5 CSTF3 REEP5 TEFM FBXO7 SPINK2 PIP4K2A SEC11A TIPIN RUVBL2 MRPL3
LRP10 ADH5 ACYP1 BCL11B LMTK1 ISCA1 PSMB4 SPCS1 CUTC MRFAP1L1 CBR3 ANXA3 MAD2L1 PLS1 DENR MEMO1 DYNLRB1 TSEN2 DNTTIP2 PAFAH1B3 PGM1 SAR1A COQ2 TIMM23 MYCBP
LRRC20 SF3B5 EXOSC9 EGLN2 VTA1 BUD23 ATP6V1G1 MKRN2 ZDHHC24 STMN1 CUEDC2 GOLGA7 TP53RK CPVL ARPC5L POLR2F HAX1 COX6C OTUD3 SHOC2 NDUFS5 YAF2 UBB GNG5 PCNA
ECHS1 CDCA4 OXSR1 ANP32E GSTM5 PSMA4 GPN1 GNG10 MOAP1 GIN1 ACTR6 TENT5A ARL6IP5 DBR1 UAP1 CCT4 TRPC4AP RPS26 BZW1 POLR2L COMMD8 SKIC8 RPS27A RANGRF DIABLO
CKS2 DNM1L WDR1 UBL5 IFT52 COXFA4 WSB2 GSTA4 ZNF443 FIS1 RAI1 CNIH1 TMEM11 CLIP4 IFITM2 GLTP ATP5F1C SRFBP1 DDX46 MED7 DCLRE1A RFK USF2 SH3D19 CRISPLD2
SSR2 DCPH1 LAPTM4B RTCB SAP18 B2M ATP5F1A ZWILCH YME1L1 ATP5PD NCOA4 UBE2E1 RPL26L1 MACIR SELENOW YTHDF3 PM20D1 CRYZ MRPS35 PARP4 NDUFA1 TSPAN3 TGFBR2 MAP4K4 IMPA1
RHOA ZNF185 HMGCS1 PSMB8 RCHY1 MAPK13 PINK1 CMTM6 NHP2 SERPINB6 CCT7 STUB1 CHEK2 ALDH9A1 CAMLG LSM3 COMMD3-BMI1 CTPS1 SEC22B CD99 TMSB4X HEATR3 RPL35 PSPC1 MSMO1
GRPEL1 SUCLA2 MRPL48 AAR2 APPL1 POLG2 TMBIM6 GYG1 CCDC59 WDR83OS RBKS SNUPN DDX5 PPA2 CDKN2D

Set: CRCGN017_MCF10A.TP53.M_24H:K20
sodium 4-((e)-{5-methoxy-4-[(e)-(4-methoxyphenyl)diazenyl]-2-methylphenyl}diazenyl)benzenesulfonate 33.2 um perturbation at 24 h in MCF10A.TP53.M (Carcinogenome)
